Organism: Homo sapiens
Source: Harmonizome dataset Tahoe Therapeutics Tahoe 100M Perturbation Atlas
Set type: drug perturbation
Association: gene-drug perturbation associations by differential expression of gene following drug perturbation
Measurement: gene expression by RNA-seq

Increased expression (100):
DCBLD2 SPARC POTEF KCNMA1 TRIO FBN1 ABCA1 UAP1 DST CALR PALM2AKAP2 MDM2 STAT1 GOLGA4 CD44 PABPC1 SOD2 FTH1 FNDC3B ANKIB1 ANKRD36 IQGAP1 GBE1 HSPA5 EEF2
KLF7 MYO9A SPTBN1 NAV2 EGFR ABL2 OPTN NCOR2 C1D PRRC2C CYLD RAB7A SMG1 SPTAN1 HUWE1 BHLHE40 RABGAP1L ATP13A3 GLS2 COPA SRRM2 OGA DDX60L SLC38A2 NKTR
MX2 HDAC9 ADAR FOSL1 DPYSL2 ARRDC3 MMP12 FBXL7 YEATS2 REV3L VPS13B CRIM1 DYNC1H1 ARHGEF10 HSP90B1 HSPA9 SPAG9 VPS13C RHOBTB3 PJA2 ZNFX1 MBNL2 BRWD1 LRRFIP1 XRN1
CUL4A RNF213 USP34 SEC16A VMP1 SQSTM1 EIF2AK2 SON NR3C1 TAX1BP1 FNBP4 HDLBP RND3 CHD9 AXL MEF2A TRIM22 ANK2 MSN ERO1A BLTP1 KIAA1217 AFF4 TPM3 MYCBP2

Decreased expression (100):
- TMSB10 (thymosin beta 10)
- IGFBP3 (insulin like growth factor binding protein 3)
- CDH13 (cadherin 13)
- ADAMTS6 (ADAM metallopeptidase with thrombospondin type 1 motif 6)
- AKAP12 (A-kinase anchoring protein 12)
- MT2A (metallothionein 2A)
- PLAT (plasminogen activator, tissue type)
- GAPDH (glyceraldehyde-3-phosphate dehydrogenase)
- CACNA2D3 (calcium voltage-gated channel auxiliary subunit alpha2delta 3)
- ABI3BP (ABI family member 3 binding protein)
- KCNQ5 (potassium voltage-gated channel subfamily Q member 5)
- VIM (vimentin)
- COL3A1 (collagen type III alpha 1 chain)
- CAVIN1 (caveolae associated protein 1)
- TFPI (tissue factor pathway inhibitor)
- SLC39A11 (solute carrier family 39 member 11)
- FRMD4A (FERM domain containing 4A)
- EFNA5 (ephrin A5)
- PRSS23 (serine protease 23)
- FLT1 (fms related receptor tyrosine kinase 1)
- SIPA1L3 (signal induced proliferation associated 1 like 3)
- S100A10 (S100 calcium binding protein A10)
- ZEB1 (zinc finger E-box binding homeobox 1)
- LMNA (lamin A/C)
- NUCKS1 (nuclear casein kinase and cyclin dependent kinase substrate 1)
- SEMA5A (semaphorin 5A)
- DGKG (diacylglycerol kinase gamma)
- CUX1 (cut like homeobox 1)
- TMSB4X (thymosin beta 4 X-linked)
- CD99 (CD99 molecule (Xg blood group))
- MARCKS (myristoylated alanine rich protein kinase C substrate)
- MSI2 (musashi RNA binding protein 2)
- SLC38A1 (solute carrier family 38 member 1)
- HNRNPA2B1 (heterogeneous nuclear ribonucleoprotein A2/B1)
- CTSB (cathepsin B)
- THBS2 (thrombospondin 2)
- INTS6 (integrator complex subunit 6)
- CALM2 (calmodulin 2)
- PLAUR (plasminogen activator, urokinase receptor)
- RABGEF1 (RAB guanine nucleotide exchange factor 1)
- MT1X (metallothionein 1X)
- TPT1 (tumor protein, translationally-controlled 1)
- CALM1 (calmodulin 1)
- ARL6IP1 (ARL6 interacting reticulophagy regulator 1)
- NDRG1 (N-myc downstream regulated 1)
- HIVEP3 (HIVEP zinc finger 3)
- SAMD9 (sterile alpha motif domain containing 9)
- PTMA (prothymosin alpha)
- APP (amyloid beta precursor protein)
- ZC3HAV1 (zinc finger CCCH-type containing, antiviral 1)
- SERPINB6 (serpin family B member 6)
- RPL37A (ribosomal protein L37a)
- DLG1 (discs large MAGUK scaffold protein 1)
- FN1 (fibronectin 1)
- ASPH (aspartate beta-hydroxylase)
- SMC4 (structural maintenance of chromosomes 4)
- TGFB1 (transforming growth factor beta 1)
- MAP4K4 (mitogen-activated protein kinase kinase kinase kinase 4)
- CD59 (CD59 molecule (CD59 blood group))
- RPS6KA2 (ribosomal protein S6 kinase A2)
- BRIP1 (BRCA1 interacting DNA helicase 1)
- LRRC17 (leucine rich repeat containing 17)
- PDE4D (phosphodiesterase 4D)
- ZNF217 (zinc finger protein 217)
- NALF1 (NALCN channel auxiliary factor 1)
- SLC5A3 (solute carrier family 5 member 3)
- GNAI2 (G protein subunit alpha i2)
- COL1A2 (collagen type I alpha 2 chain)
- ADAM19 (ADAM metallopeptidase domain 19)
- SUCNR1 (succinate receptor 1)
- TM4SF1 (transmembrane 4 L six family member 1)
- ITPRIPL2 (ITPRIP like 2)
- IPO9 (importin 9)
- TAGLN2 (transgelin 2)
- SH3KBP1 (SH3 domain containing kinase binding protein 1)
- HSP90AA1 (heat shock protein 90 alpha family class A member 1)
- CEP170 (centrosomal protein 170)
- ACER3 (alkaline ceramidase 3)
- CSTB (cystatin B)
- HSPB1 (heat shock protein family B (small) member 1)
- RPS3 (ribosomal protein S3)
- ITGA2 (integrin subunit alpha 2)
- BMPR2 (bone morphogenetic protein receptor type 2)
- TNS3 (tensin 3)
- HLA-B (major histocompatibility complex, class I, B)
- S100A4 (S100 calcium binding protein A4)
- CENPF (centromere protein F)
- FSTL1 (follistatin like 1)
- PGK1 (phosphoglycerate kinase 1)
- OASL (2'-5'-oligoadenylate synthetase like)
- PLXNA2 (plexin A2)
- LAMC1 (laminin subunit gamma 1)
- AEBP2 (AE binding protein 2)
- RIGI (RNA sensor RIG-I)
- HSP90AB1 (heat shock protein 90 alpha family class B member 1)
- RAI14 (retinoic acid induced 14)
- GNAS (GNAS complex locus)
- SEC61G (SEC61 translocon subunit gamma)
- HOXD10 (homeobox D10)
- SORBS2 (sorbin and SH3 domain containing 2)

Gene set: Methylthiouracil_A-172
Methylthiouracil perturbation in A-172 cell line (Tahoe Therapeutics)
